# CPC006 A673 6H-tyrphostin ag 1478-56.78

Organism: Homo sapiens
Source: Enrichr library LINCS L1000 Chem Pert
Set type: genes differentially expressed after treatment with a drug or compound
Resource: https://clue.io/

Up-regulated or higher (87):
ABCC3, ADAMTS7, ADD2, ADH5, AGL, AGPAT1, AKR1C2, ALDH7A1, ANGPT2, ANP32A, ASPN, ASRGL1, ATG5, BBX, BCL6, BTBD3, BTF3P11, BUB1, C2CD5, C5, CBLL1, CCL25, CD47, CDH3, CDHR1,
CDK10, CENPS, COL19A1, COL8A2, COPS7A, CPNE6, CREB3L1, CRTC3, CYP51A1, DCAF10, DDB1, DGCR11, DHX38, DHX9, DNMT3L, DSE, DSG1, DUSP7, DYNC2LI1, ECEL1, EDA, EFNB1, EPHA3, EPN2, EPOR,
ERLIN1, FBXL12, FRS3, FUS, GBE1, GCFC2, GPC4, GPER1, GTSE1, GYS1, H3C11, HACD3, HOMER2, HS2ST1, HSD17B11, HTT, JUN, KLK13, KNG1, LEPROTL1, LIMCH1, MAIP1, MAP1A, MAPRE3, MNAT1,
MPC2, MRPL12, OXA1L, PTBP2, RAB15, RFX1, SDHAF3, SLC27A3, TRIM13, UNC93B1, VAPB, VCAN

Down-regulated or lower (95):
ATXN7L1 CENPE ADAM22 SINHCAF DGKG PKLR JPT2 PLCB3 MCTP1 DNAL4 ZNHIT2 CEP290 ADK CSRP2 CD84 LOC100499177 EGLN1 CCL5 APOC1 APPBP2 CSGALNACT2 ZNF783 EGFL6 TRIB1 DNAH3
DDX4 NREP CYLD MBNL1 HTATSF1 EHMT1 CLEC16A KXD1 CD7 GABPB1 TANC2 CTTN HDAC6 ATG4B ALX3 DPF2 C3 DDR1 CCND3 ZNF586 ANXA11 GP2 FAM149B1 ADSL PHGDH
MELK ID4 ASIC2 ID3 CCL22 SGF29 NABP1 ITGA6 IL13RA1 CALML5 CARMIL1 ARHGAP22 ZSCAN12 SH3BP5 LOX CYP1A1 DPP6 GAS2 C2 HSPH1 IPO9 TDRD3 ACOT7 CSRNP2 CXCR1
VIPAS39 CHD7 IGF1R EML3 PTPN21 KLHL21 BSPRY SESN1 FGFR2 HFE LPGAT1 CXCL2 ZNF492 CA4 HS3ST1 GCAT ARHGAP19 ANKRD36BP2 TALDO1 CDC16
